LJP005 PC3 24H-NVP-AUY922-3.33
Homo sapiens, Enrichr library LINCS L1000 Chem Pert

Set type: genes differentially expressed after treatment with a drug or compound
Resource: https://clue.io/

Up-regulated or higher (65):
- ABCG1 (ATP binding cassette subfamily G member 1)
- AFF1 (ALF transcription elongation factor 1)
- AGR2 (anterior gradient 2, protein disulphide isomerase family member)
- ALCAM (activated leukocyte cell adhesion molecule)
- ARID4B (AT-rich interaction domain 4B)
- ATP2A2 (ATPase sarcoplasmic/endoplasmic reticulum Ca2+ transporting 2)
- ATP2C1 (ATPase secretory pathway Ca2+ transporting 1)
- BAG3 (BAG cochaperone 3)
- BASP1 (brain abundant membrane attached signal protein 1)
- CCN2 (cellular communication network factor 2)
- CD55 (CD55 molecule (Cromer blood group))
- CDH11 (cadherin 11)
- CLCN3 (Cl-/H+ antiporter 3)
- CRELD2 (CRELD disulfide isomerase 2)
- CRISPLD2 (cysteine rich secretory protein LCCL domain containing 2)
- CRTAP (cartilage associated protein)
- CSGALNACT1 (chondroitin sulfate N-acetylgalactosaminyltransferase 1)
- CSNK1E (casein kinase 1 epsilon)
- DDIT4 (DNA damage inducible transcript 4)
- DNAJB1 (DnaJ heat shock protein family (Hsp40) member B1)
- DNAJB4 (DnaJ heat shock protein family (Hsp40) member B4)
- EFEMP1 (EGF-like fibulin extracellular matrix protein 1)
- ETS2 (ETS proto-oncogene 2, transcription factor)
- FAM171A1 (family with sequence similarity 171 member A1)
- FLRT2 (fibronectin leucine rich transmembrane protein 2)
- FLT3 (fms related receptor tyrosine kinase 3)
- FOSL2 (FOS like 2, AP-1 transcription factor subunit)
- HBD (hemoglobin subunit delta)
- HERPUD1 (homocysteine inducible ER protein with ubiquitin like domain 1)
- HLA-E (major histocompatibility complex, class I, E)
- HSP90B1 (heat shock protein 90 beta family member 1)
- HSPA13 (heat shock protein family A (Hsp70) member 13)
- HSPA6 (heat shock protein family A (Hsp70) member 6)
- HSPE1 (heat shock protein family E (Hsp10) member 1)
- HSPH1 (heat shock protein family H (Hsp110) member 1)
- ICAM1 (intercellular adhesion molecule 1)
- IGFBP5 (insulin like growth factor binding protein 5)
- IGKC (immunoglobulin kappa constant)
- IGKV1-5 (immunoglobulin kappa variable 1-5)
- IRF8 (interferon regulatory factor 8)
- IRS2 (insulin receptor substrate 2)
- KRT81 (keratin 81)
- LDB2 (LIM domain binding 2)
- LGALS8 (galectin 8)
- MXRA7 (matrix remodeling associated 7)
- NR4A2 (nuclear receptor subfamily 4 group A member 2)
- NR4A3 (nuclear receptor subfamily 4 group A member 3)
- NUP98 (nucleoporin 98 and 96 precursor)
- NUSAP1 (nucleolar and spindle associated protein 1)
- OLFML3 (olfactomedin like 3)
- P4HA2 (prolyl 4-hydroxylase subunit alpha 2)
- PDE4D (phosphodiesterase 4D)
- PON3 (paraoxonase 3)
- RAPGEF2 (Rap guanine nucleotide exchange factor 2)
- SEC63 (SEC63 protein translocation regulator)
- SGK1 (serum/glucocorticoid regulated kinase 1)
- SIK1 (salt inducible kinase 1)
- SPTLC2 (serine palmitoyltransferase long chain base subunit 2)
- TFF1 (trefoil factor 1)
- TLE4 (TLE family member 4, transcriptional corepressor)
- TLK2 (tousled like kinase 2)
- TLR4 (toll like receptor 4)
- TOX3 (TOX high mobility group box family member 3)
- UCHL1 (ubiquitin C-terminal hydrolase L1)
- WT1 (WT1 transcription factor)

Down-regulated or lower (70):
ADM, ALDH1A3, ANPEP, ANXA1, APOBEC3B, ARHGDIA, ASPH, ATAD2, ATP6V1D, BNIP3, CA2, CCNE2, CD24, CDC45, CDC7, CDKN1A, CDKN1C, CEP15, CXCL14, CXCL6, DDB2, DHFR, E2F2, EIF5A, ETV1,
FST, G0S2, GATM, GREM1, H4C3, HES1, HMGA2, IFI6, IFIT1, IFITM3, IL13RA2, IL17RB, IL1B, ISG15, KRT17, KRT23, LRIG1, LTF, MCM5, MMD, MMP1, MRPL57, MYBL1, NIBAN1, NQO1,
NREP, PHYH, POLD4, POLE2, PRIM1, PROM1, PRSS3, PXMP2, REG1A, RFC2, SEPTIN10, SERPINE2, SFN, SLC4A4, SPAG4, TF, TMEM158, TMSB15A, TP53I3, TUBB6
